CRCGN011_HEPG2_24H:O20
Homo sapiens, Harmonizome dataset Carcinogenome Chemical Perturbation Carcinogenicity Signatures

sulfafurazole 20.0 um perturbation at 24 h in HEPG2 (Carcinogenome)

Set type: small molecule perturbation
Association: gene-small molecule perturbation associations by differential expression of gene following small molecule perturbation
Measurement: gene expression by L1000 assay

Increased expression (29):
- CARMIL1 (capping protein regulator and myosin 1 linker 1)
- RPL39L (ribosomal protein L39 like)
- RPP38 (ribonuclease P/MRP subunit p38)
- MYLK (myosin light chain kinase)
- CSK (C-terminal Src kinase)
- HERC6 (HECT and RLD domain containing E3 ubiquitin protein ligase family member 6)
- MLLT11 (MLLT11 transcription factor 7 cofactor)
- CASP2 (caspase 2)
- MAP7 (microtubule associated protein 7)
- SSBP2 (single stranded DNA binding protein 2)
- PRKCH (protein kinase C eta)
- CYCS (cytochrome c, somatic)
- GPER1 (G protein-coupled estrogen receptor 1)
- TIAM1 (TIAM Rac1 associated GEF 1)
- KLHL9 (kelch like family member 9)
- CCNF (cyclin F)
- ST6GALNAC2 (ST6 N-acetylgalactosaminide alpha-2,6-sialyltransferase 2)
- DYNLT3 (dynein light chain Tctex-type 3)
- CTPS1 (CTP synthase 1)
- PMM2 (phosphomannomutase 2)
- RPS6KA1 (ribosomal protein S6 kinase A1)
- IFI44L (interferon induced protein 44 like)
- PRDX1 (peroxiredoxin 1)
- GPATCH8 (G-patch domain containing 8)
- DECR1 (2,4-dienoyl-CoA reductase 1)
- JADE2 (jade family PHD finger 2)
- DIPK1A (divergent protein kinase domain 1A)
- H2BC12 (H2B clustered histone 12)
- PER3 (period circadian regulator 3)

Decreased expression (34):
CCNB2, CD320, CDC20, LDHD, IARS2, ZDHHC6, THAP11, TLCD3A, GDF15, OXA1L, HMGCS1, ITFG1, GNA11, WDR7, ALDH7A1, RPS5, GPA33, LSM5, TCF12, KLHL25, ERBB2, PAX1, STARD3, NR3C2, MEGF6,
BORCS8, ITGB1BP1, RGS2, NRIP1, GNG12, ABCB8, TRIP4, NDUFB7, CHP2
